CPC005 A375 24H-yo-2-10.0
Homo sapiens, Enrichr library LINCS L1000 Chem Pert

Set type: genes differentially expressed after treatment with a drug or compound
Resource: https://clue.io/

Up-regulated or higher (109):
ATP2A3, CDC14B, LGALS8, KLK2, EPHX2, VEGFA, GOLT1B, CAST, IDH3A, NR0B1, DBP, YME1L1, IGHM, PYCR3, COPS7B, IPO7, FSD1, ABI2, IER3, BATF, NRXN2, ATP1B1, CLIP1, PPP1R14B, EXOSC4,
PRKCI, ZNF83, NOLC1, AOX1, ISG20, MPP3, ICAM2, NCKAP1, NPEPL1, PRKX, PHKA1, DLGAP4, PTMA, PPP2R5B, IFT122, IGHMBP2, HLA-DRA, KAZN, P2RY2, CYP2E1, DNMT1, OR10J1, CIZ1, CD163, ATP2C1,
ENSA, NQO2, NPR2, WNT7A, EP400, STK39, CBFA2T2, ASPN, ASPH, ABHD2, REEP4, PATJ, HACL2, PSORS1C2, RELB, MARS1, YRDC, MAGI1, NT5C, ZNF821, GMDS, NAXD, COPS8, MIA2, MPZL1,
KDM6A, ZNF10, PLEKHH3, WSB2, RREB1, JAG2, ENPP1, PCBD1, RPA1, ITGA7, DEFB1, AQP1, MDN1, SFRP1, RTN3, PROM1, TAF4, APOC4, MEAK7, ITGA4, DECR2, SPICE1, SIGLEC8, TJAP1, NR0B2,
RBKS, ITPR1, NOTCH1, DSG2, LOC440434, TAPBPL, CLU, NPR1, KCND3

Down-regulated or lower (41):
- GATA3 (GATA binding protein 3)
- AP3S2 (adaptor related protein complex 3 subunit sigma 2)
- NR2F6 (nuclear receptor subfamily 2 group F member 6)
- ESS2 (ess-2 spliceosome associated protein)
- AKAP1 (A-kinase anchoring protein 1)
- EML3 (EMAP like 3)
- ARHGAP35 (Rho GTPase activating protein 35)
- ARPP19 (cAMP regulated phosphoprotein 19)
- CLDN7 (claudin 7)
- APRT (adenine phosphoribosyltransferase)
- CNTLN (centlein)
- GTPBP4 (GTP binding protein 4)
- ATXN7L1 (ataxin 7 like 1)
- CXCR3 (C-X-C motif chemokine receptor 3)
- ARFRP1 (ARF related protein 1)
- TEDC2 (tubulin epsilon and delta complex 2)
- CREM (cAMP responsive element modulator)
- BTC (betacellulin)
- ARL3 (ARF like GTPase 3)
- REX1BD (required for excision 1-B domain containing)
- FAM163A (family with sequence similarity 163 member A)
- CAPN1 (calpain 1)
- EHD3 (EH domain containing 3)
- BABAM2 (BRISC and BRCA1 A complex member 2)
- PNLIPRP2 (pancreatic lipase related protein 2 (gene/pseudogene))
- ARHGAP25 (Rho GTPase activating protein 25)
- PMPCA (peptidase, mitochondrial processing subunit alpha)
- ASMT (acetylserotonin O-methyltransferase)
- ACSBG1 (acyl-CoA synthetase bubblegum family member 1)
- BCLAF1 (BCL2 associated transcription factor 1)
- ERBIN (erbb2 interacting protein)
- CFLAR (CASP8 and FADD like apoptosis regulator)
- ADD3 (adducin 3)
- ARMCX6 (armadillo repeat containing X-linked 6)
- WDR26 (WD repeat domain 26)
- ST3GAL6 (ST3 beta-galactoside alpha-2,3-sialyltransferase 6)
- ASRGL1 (asparaginase and isoaspartyl peptidase 1)
- ATP6V0D1 (ATPase H+ transporting V0 subunit d1)
- EPHB1 (EPH receptor B1)
- CACNB1 (calcium voltage-gated channel auxiliary subunit beta 1)
- NPBWR2 (neuropeptides B and W receptor 2)
